Organism: Homo sapiens
Source: Enrichr library LINCS L1000 Chem Pert
Set type: genes differentially expressed after treatment with a drug or compound
Resource: https://clue.io/

Up-regulated or higher (93):
- CPNE6 (copine 6)
- SH3BP5 (SH3 domain binding protein 5)
- AQP1 (aquaporin 1 (Colton blood group))
- CCDC15 (coiled-coil domain containing 15)
- HLA-DMA (major histocompatibility complex, class II, DM alpha)
- RUVBL1 (RuvB like AAA ATPase 1)
- TBC1D1 (TBC1 domain family member 1)
- P4HA2 (prolyl 4-hydroxylase subunit alpha 2)
- NALF1 (NALCN channel auxiliary factor 1)
- EPHA3 (EPH receptor A3)
- ARHGAP19 (Rho GTPase activating protein 19)
- DLEC1 (DLEC1 cilia and flagella associated protein)
- FAM149B1 (family with sequence similarity 149 member B1)
- CHP2 (calcineurin like EF-hand protein 2)
- FAM153A (family with sequence similarity 153 member A)
- CA4 (carbonic anhydrase 4)
- ACTL7A (actin like 7A)
- CLDN7 (claudin 7)
- ITGA7 (integrin subunit alpha 7)
- GRID2 (glutamate ionotropic receptor delta type subunit 2)
- DICER1 (dicer 1, ribonuclease III)
- PPP1CA (protein phosphatase 1 catalytic subunit alpha)
- AKIRIN2-AS1
- OR2B2 (olfactory receptor family 2 subfamily B member 2)
- ALG12 (ALG12 alpha-1,6-mannosyltransferase)
- ABCA6 (ATP binding cassette subfamily A member 6)
- AP2S1 (adaptor related protein complex 2 subunit sigma 1)
- APAF1 (apoptotic peptidase activating factor 1)
- LINC01565 (long independently transcribed non-coding RNA 1565)
- WASHC4 (WASH complex subunit 4)
- ARHGAP22 (Rho GTPase activating protein 22)
- CDC42EP4 (CDC42 effector protein 4)
- CABIN1 (calcineurin binding protein 1)
- CDH3 (cadherin 3)
- MLEC (malectin)
- ADAM12 (ADAM metallopeptidase domain 12)
- PRPF4 (pre-mRNA splicing tri-snRNP complex factor PRPF4)
- CPOX (coproporphyrinogen oxidase)
- DTNB (dystrobrevin beta)
- NUDT21 (nudix hydrolase 21)
- FZR1 (fizzy and cell division cycle 20 related 1)
- UBR7 (ubiquitin protein ligase E3 component n-recognin 7)
- CCDC144A (coiled-coil domain containing 144A)
- PTK2B (protein tyrosine kinase 2 beta)
- ABCC5 (ATP binding cassette subfamily C member 5)
- EIF6 (eukaryotic translation initiation factor 6)
- ADH5 (alcohol dehydrogenase 5 (class III), chi polypeptide)
- CDHR1 (cadherin related family member 1)
- EFNB2 (ephrin B2)
- GTF3C2 (general transcription factor IIIC subunit 2)
- MPZL1 (myelin protein zero like 1)
- MTCL1 (microtubule crosslinking factor 1)
- DNAJB4 (DnaJ heat shock protein family (Hsp40) member B4)
- EI24 (EI24 autophagy associated transmembrane protein)
- COL4A3 (collagen type IV alpha 3 chain)
- CDC40 (cell division cycle 40)
- ARHGAP28 (Rho GTPase activating protein 28)
- LDLRAP1 (low density lipoprotein receptor adaptor protein 1)
- C5 (complement C5)
- AMACR (alpha-methylacyl-CoA racemase)
- ALX3 (ALX homeobox 3)
- BCL2L10 (BCL2 like 10)
- GPATCH1 (G-patch domain containing 1)
- IMPG1 (interphotoreceptor matrix proteoglycan 1)
- INO80B (INO80 complex subunit B)
- NREP (neuronal regeneration related protein)
- BHLHE40 (basic helix-loop-helix family member e40)
- UBE2C (ubiquitin conjugating enzyme E2 C)
- BSPRY (B-box and SPRY domain containing)
- TIMM9 (translocase of inner mitochondrial membrane 9)
- EMC7 (ER membrane protein complex subunit 7)
- FKBP1A (FKBP prolyl isomerase 1A)
- TAPBPL (TAP binding protein like)
- COL8A2 (collagen type VIII alpha 2 chain)
- CTF1 (cardiotrophin 1)
- ASRGL1 (asparaginase and isoaspartyl peptidase 1)
- ANK1 (ankyrin 1)
- DTNA (dystrobrevin alpha)
- TRIM13 (tripartite motif containing 13)
- EZH2 (enhancer of zeste 2 polycomb repressive complex 2 subunit)
- DYRK1B (dual specificity tyrosine phosphorylation regulated kinase 1B)
- GABRR2 (gamma-aminobutyric acid type A receptor subunit rho2)
- CEP76 (centrosomal protein 76)
- FHL1 (four and a half LIM domains 1)
- AOX1 (aldehyde oxidase 1)
- ENDOU (endonuclease, poly(U) specific)
- ANP32A (acidic nuclear phosphoprotein 32 family member A)
- HDAC6 (histone deacetylase 6)
- ERLIN1 (ER lipid raft associated 1)
- ZNF821 (zinc finger protein 821)
- BDH2 (3-hydroxybutyrate dehydrogenase 2)
- ACTG1 (actin gamma 1)
- PLS1 (plastin 1)

Down-regulated or lower (108):
- ATF7IP (activating transcription factor 7 interacting protein)
- CD55 (CD55 molecule (Cromer blood group))
- ADSS2 (adenylosuccinate synthase 2)
- NUS1P3 (NUS1 pseudogene 3)
- LYRM1 (LYR motif containing 1)
- RECK (reversion inducing cysteine rich protein with kazal motifs)
- XBP1 (X-box binding protein 1)
- NIBAN1 (niban apoptosis regulator 1)
- GMNN (geminin DNA replication inhibitor)
- JMJD7 (jumonji domain containing 7)
- GRM1 (glutamate metabotropic receptor 1)
- GFOD1 (Gfo/Idh/MocA-like oxidoreductase domain containing 1)
- FOXJ1 (forkhead box J1)
- ABCB6 (ATP binding cassette subfamily B member 6 (LAN blood group))
- PSMD9 (proteasome 26S subunit, non-ATPase 9)
- ADAM18 (ADAM metallopeptidase domain 18)
- CD247 (CD247 molecule)
- CD1B (CD1b molecule)
- KDSR (3-ketodihydrosphingosine reductase)
- BUB1 (BUB1 mitotic checkpoint serine/threonine kinase)
- HAX1 (HCLS1 associated protein X-1)
- CETN2 (centrin 2)
- C11orf71 (chromosome 11 open reading frame 71)
- RGS2 (regulator of G protein signaling 2)
- ACO2 (aconitase 2)
- ABCC3 (ATP binding cassette subfamily C member 3)
- PTGES (prostaglandin E synthase)
- ATP8A1 (ATPase phospholipid transporting 8A1)
- DUSP4 (dual specificity phosphatase 4)
- EGOT (eosinophil granule ontogeny transcript)
- CTDP1 (CTD phosphatase 1)
- LBR (lamin B receptor)
- TRIM2 (tripartite motif containing 2)
- CBFA2T2 (CBFA2/RUNX1 partner transcriptional co-repressor 2)
- MEF2C (myocyte enhancer factor 2C)
- PPFIBP2 (PPFIB scaffold protein 2)
- FLAD1 (flavin adenine dinucleotide synthetase 1)
- AKTIP (AKT interacting protein)
- AKR1C1 (aldo-keto reductase family 1 member C1)
- NUP133 (nucleoporin 133)
- OXCT1 (3-oxoacid CoA-transferase 1)
- CD7 (CD7 molecule)
- TP53BP1 (tumor protein p53 binding protein 1)
- CTDSP1 (CTD small phosphatase 1)
- AKT1 (AKT serine/threonine kinase 1)
- CAPN1 (calpain 1)
- DNPH1 (2'-deoxynucleoside 5'-phosphate N-hydrolase 1)
- ATP6V0A1 (ATPase H+ transporting V0 subunit a1)
- AICDA (activation induced cytidine deaminase)
- GALR3 (galanin receptor 3)
- CALM1 (calmodulin 1)
- GNAI2 (G protein subunit alpha i2)
- H2AX (H2A.X variant histone)
- HRH3 (histamine receptor H3)
- CDK2 (cyclin dependent kinase 2)
- BIRC2 (baculoviral IAP repeat containing 2)
- CNTLN (centlein)
- LOXL1 (lysyl oxidase like 1)
- DHRS12 (dehydrogenase/reductase 12)
- STIMATE (STIM activating enhancer)
- NKAPD1 (NKAP domain containing 1)
- RADX (RPA1 related single stranded DNA binding protein, X-linked)
- SNHG20 (small nucleolar RNA host gene 20)
- CSPG4 (chondroitin sulfate proteoglycan 4)
- REX1BD (required for excision 1-B domain containing)
- DCK (deoxycytidine kinase)
- CDKN2D (cyclin dependent kinase inhibitor 2D)
- KCTD5 (potassium channel tetramerization domain containing 5)
- PPIA (peptidylprolyl isomerase A)
- MYO10 (myosin X)
- WIPI1 (WD repeat domain, phosphoinositide interacting 1)
- ELOC (elongin C)
- EIF3M (eukaryotic translation initiation factor 3 subunit M)
- NAXD (NAD(P)HX dehydratase)
- KRT31 (keratin 31)
- PRCP (prolylcarboxypeptidase)
- CYP4B1 (cytochrome P450 family 4 subfamily B member 1)
- DUSP7 (dual specificity phosphatase 7)
- POP4 (POP4 ribonuclease P/MRP subunit)
- TMED10 (transmembrane p24 trafficking protein 10)
- PPIG (peptidylprolyl isomerase G)
- CHRNA4 (cholinergic receptor nicotinic alpha 4 subunit)
- GATA3 (GATA binding protein 3)
- ADD3 (adducin 3)
- MAPKAPK2 (MAPK activated protein kinase 2)
- AGBL2 (AGBL carboxypeptidase 2)
- RFNG (RFNG O-fucosylpeptide 3-beta-N-acetylglucosaminyltransferase)
- AP3D1 (adaptor related protein complex 3 subunit delta 1)
- MFNG (MFNG O-fucosylpeptide 3-beta-N-acetylglucosaminyltransferase)
- AGXT (alanine--glyoxylate aminotransferase)
- GULP1 (GULP PTB domain containing engulfment adaptor 1)
- FXR1 (FMR1 autosomal homolog 1)
- DDX3X (DEAD-box helicase 3 X-linked)
- COLGALT2 (collagen beta(1-O)galactosyltransferase 2)
- BCLAF1 (BCL2 associated transcription factor 1)
- ALDH18A1 (aldehyde dehydrogenase 18 family member A1)
- TSPAN3 (tetraspanin 3)
- GRN (granulin precursor)
- CD1E (CD1e molecule)
- TIPARP (TCDD inducible poly(ADP-ribose) polymerase)
- CCDC59 (coiled-coil domain containing 59)
- APC2 (APC regulator of Wnt signaling pathway 2)
- DPT (dermatopontin)
- CCNC (cyclin C)
- APIP (APAF1 interacting protein)
- CTAG2 (cancer/testis antigen 2)
- KLHL20 (kelch like family member 20)
- CSGALNACT2 (chondroitin sulfate N-acetylgalactosaminyltransferase 2)

Set: CPC006 HA1E 24H-BRD-K89329876-40.0
